Organism: Homo sapiens
Source: Harmonizome dataset Tahoe Therapeutics Tahoe 100M Perturbation Atlas
Set type: drug perturbation
Association: gene-drug perturbation associations by differential expression of gene following drug perturbation
Measurement: gene expression by RNA-seq

Increased expression (100):
HSP90B1, GOLGA4, NAMPT, HSPA5, KDM2A, FTH1, HSP90AB1, EEF2, FAM13A, P4HB, GAPDH, UBR5, GPRC5A, KDM3A, OGA, PCBP2, AKAP12, PABPC1, NDRG1, SOD2, BASP1, SERPINE1, KMT2C, UBA6, ELL2,
FHIP1A, RBM39, SPAG9, SRP54, P4HA1, HNRNPA1, RICTOR, HELZ, DDIT3, PDK3, RIOK3, ERO1A, RBPJ, CALU, ZNF292, EIF1, FTL, ANXA1, SMAD3, CANX, PIK3C2A, SETD5, YBX1, PDIA3, SEC31A,
SEC24A, PTMA, PRRC2C, MYH9, RAB1A, BHLHE40, ADM, COPA, FLNB, SUCO, COG5, HSPD1, ARF4, HILPDA, USP3, SEC23A, CNOT2, WAC, RAB8B, YBX3, ACBD3, ABL2, OS9, PPP1R15A, LMAN1,
RNF145, ATP13A3, APLP2, PLOD2, WDR45B, NBAS, MORF4L2, HDLBP, MYC, MARCHF6, AKAP9, NPM1, RUNX1, FBXL13, PTPN14, YME1L1, GARS1, RAB5A, TAF15, TTC3, RLF, TRIO, CALR, PJA2, CSDE1

Decreased expression (100):
PDE4D, GLCCI1, HMGA2, FN1, NRG1, DPYD, CAMK1D, ITPR1, PITPNC1, CDH13, PSD3, MAGI2, NRP1, ITGA2, ANTXR2, MTSS1, PTPN12, OSMR, MSRB3, DST, CD55, AGAP1, NHS, MECOM, APBB2,
CD44, RAI14, NTN4, FAM20C, SIPA1L1, IMMP2L, ZNF804A, TIMP1, LRMDA, RAD51B, SYT1, LOX, ARHGAP5, SRGAP1, SEMA3A, CLMP, ETV6, SERPINE2, ABCA1, CDK14, MAML3, TFPI2, EDIL3, STXBP5, TRPS1,
SDK1, LTBP1, EFNA5, SAMD9, GLIS3, EXT1, GPC6, ZEB2, AKAP13, FBN1, EHBP1, KYNU, PAPPA, IFI44L, RNF213, OXR1, VRK2, MAP4K4, ENOSF1, PRRX1, ITGB3, RASAL2, RAB27B, SUMF1, CUX1,
PARP14, BMPR2, ANK3, ANXA10, MACF1, HIPK2, WLS, R3HDM2, NAV3, PTGIS, ABCA6, DDX60L, HS2ST1, LHFPL2, PLCB1, TBL1X, PRG2, RASSF8, DIP2C, ZBTB20, CACNA2D3, BMERB1, IL1B, PRKCA, RBMS1

Gene list: Tirabrutinib (hydrochloride)_NCI-H1792
Tirabrutinib (hydrochloride) perturbation in NCI-H1792 cell line (Tahoe Therapeutics)
